Gene set: CPC006 U937 6H-pifithrin- ?-10.0
Species: Homo sapiens
Database: Enrichr library LINCS L1000 Chem Pert
Set type: genes differentially expressed after treatment with a drug or compound
Resource: https://clue.io/

Up-regulated or higher (76):
ARFGAP1 KLHL27 ATP11B ALDOB MARS1 HSPH1 ASRGL1 ADRA2C BTBD7 APLP1 BTN2A2 CDH3 ERLIN1 MTF2 JAG2 HSP90B1 DENR ATP6V0A1 IGHM ASMTL AASS TBC1D1 GMFB ATP6V0A4 PLA2G2E
NUSAP1 RELB CCKBR NR0B2 CAPRIN1 CDHR1 KRT5 SMC1A AMZ2 WASHC3 CEP85 DAPK1 C1orf56 IPPK DECR2 TMEM231 ADH5 AGRN AAGAB CRY2 MELK PKLR MTHFD2 ZNF10 MPZL1
CUL9 SYNGR3 PPP1R14B PTK2B TRAK2 ITGBL1 CYP2W1 DICER1 OGFOD2 TJAP1 AP2S1 CEP104 XK CASKIN2 BTF3P11 ACTL7A CRBN BABAM2 DTL EXOSC4 ABR ATP6V1E1 PKP3 SLC27A3 MAPRE3
CDV3

Down-regulated or lower (70):
ADCY2, ARHGAP33, ARRB2, ASAP3, ASF1B, ASMT, ATF4, ATXN7L1, B4GALT1, B4GALT4, BBIP1, BCLAF1, BNIP3L, CALD1, CALM1, CD24, CDK1, CDK6, CDS2, CEP57, CERS4, CHEK1, COPS7B, COPS8, CSTF1,
DHRS2, DLGAP1, DLK1, DOCK6, DTNA, DUSP3, EFCAB11, EPAS1, EPB41L2, EXTL1, FXYD5, GABBR2, GABRA4, GJD2, GPR135, GRM5, GZMA, HAVCR1, HEMK1, HSPA13, INPP1, LPGAT1, NRAS, PDE4DIP, PPFIBP2,
PPP1R17, RAI14, SESN1, SMARCA4, SMNDC1, TMEM97, TNFRSF4, UFM1, XBP1, ZNF451, ZNF783, ZNF79, ZNF821, ZNF83, ZNF862, ZNHIT2, ZNHIT3, ZNHIT6, ZSCAN12, ZYX
